monorden-493
Homo sapiens, Harmonizome dataset CMAP Signatures of Differentially Expressed Genes for Small Molecules

Set type: small molecule perturbation
Association: gene-small molecule associations by differential expression of gene following small molecule perturbation
Measurement: gene expression by microarray

Increased expression (100):
- FBXO11 (F-box protein 11)
- FANCF (FA complementation group F)
- CACFD1 (calcium channel flower domain containing 1)
- ZNRD2 (zinc ribbon domain containing 2)
- CHRNB2 (cholinergic receptor nicotinic beta 2 subunit)
- ANAPC2 (anaphase promoting complex subunit 2)
- FBXO42 (F-box protein 42)
- ZNF460 (zinc finger protein 460)
- EIF1 (eukaryotic translation initiation factor 1)
- APOL2 (apolipoprotein L2)
- CELF2 (CUGBP Elav-like family member 2)
- HDAC2 (histone deacetylase 2)
- HNRNPA1 (heterogeneous nuclear ribonucleoprotein A1)
- TST (thiosulfate sulfurtransferase)
- ADISSP (adipose secreted signaling protein)
- IRGQ (immunity related GTPase Q)
- TRPV5 (transient receptor potential cation channel subfamily V member 5)
- PALM (paralemmin)
- CACYBP (calcyclin binding protein)
- MICB (MHC class I polypeptide-related sequence B)
- HSPH1 (heat shock protein family H (Hsp110) member 1)
- RECQL5 (RecQ like helicase 5)
- EXOC7 (exocyst complex component 7)
- PSG7 (pregnancy specific beta-1-glycoprotein 7)
- DNAJB5 (DnaJ heat shock protein family (Hsp40) member B5)
- BMAL1 (basic helix-loop-helix ARNT like 1)
- ITPR3 (inositol 1,4,5-trisphosphate receptor type 3)
- DLAT (dihydrolipoamide S-acetyltransferase)
- ADAM20 (ADAM metallopeptidase domain 20)
- DCLRE1A (DNA cross-link repair 1A)
- ABHD2 (abhydrolase domain containing 2, acylglycerol lipase)
- MICAL3 (microtubule associated monooxygenase, calponin and LIM domain containing 3)
- ATP2C1 (ATPase secretory pathway Ca2+ transporting 1)
- BICD1 (BICD cargo adaptor 1)
- C11orf68 (chromosome 11 open reading frame 68)
- NPAT (nuclear protein, coactivator of histone transcription)
- ARHGEF16 (Rho guanine nucleotide exchange factor 16)
- TUBA4B (tubulin alpha 4b)
- PRB1 (proline rich protein BstNI subfamily 1)
- DNAJB4 (DnaJ heat shock protein family (Hsp40) member B4)
- KCTD7 (potassium channel tetramerization domain containing 7)
- SFXN3 (sideroflexin 3)
- NPR2 (natriuretic peptide receptor 2)
- CHAC1 (ChaC glutathione specific gamma-glutamylcyclotransferase 1)
- UFL1 (UFM1 specific ligase 1)
- P2RY6 (pyrimidinergic receptor P2Y6)
- RBM10 (RNA binding motif protein 10)
- DRC4 (dynein regulatory complex subunit 4)
- WDR48 (WD repeat domain 48)
- ERF (ETS2 repressor factor)
- TNFSF18 (TNF superfamily member 18)
- FKBP10 (FKBP prolyl isomerase 10)
- TCP11L1 (t-complex 11 like 1)
- VEGFA (vascular endothelial growth factor A)
- DNAJB1 (DnaJ heat shock protein family (Hsp40) member B1)
- HIBCH (3-hydroxyisobutyryl-CoA hydrolase)
- GAK (cyclin G associated kinase)
- HSPB1 (heat shock protein family B (small) member 1)
- BAG3 (BAG cochaperone 3)
- SERPINB10 (serpin family B member 10)
- ITM2B (integral membrane protein 2B)
- CHORDC1 (cysteine and histidine rich domain containing 1)
- ERN2 (endoplasmic reticulum to nucleus signaling 2)
- PGF (placental growth factor)
- ABHD3 (abhydrolase domain containing 3, phospholipase)
- TBX3 (T-box transcription factor 3)
- ASCC1 (activating signal cointegrator 1 complex subunit 1)
- LINC00574 (long independently transcribed non-coding RNA 574)
- ARR3 (arrestin 3)
- STN1 (STN1 subunit of CST complex)
- ARHGAP5 (Rho GTPase activating protein 5)
- PIGV (phosphatidylinositol glycan anchor biosynthesis class V)
- AHSA1 (activator of HSP90 ATPase activity 1)
- TCF3 (transcription factor 3)
- STAT5A (signal transducer and activator of transcription 5A)
- AFF1 (ALF transcription elongation factor 1)
- ZMYND8 (zinc finger MYND-type containing 8)
- SLC6A3 (solute carrier family 6 member 3)
- SRSF5 (serine and arginine rich splicing factor 5)
- BCAT2 (branched chain amino acid transaminase 2)
- MYL10 (myosin light chain 10)
- CD46 (CD46 molecule)
- EGR4 (early growth response 4)
- USF2 (upstream transcription factor 2, c-fos interacting)
- NUDT11 (nudix hydrolase 11)
- DCTN2 (dynactin subunit 2)
- MOGAT2 (monoacylglycerol O-acyltransferase 2)
- PCOTH (prostate and testis expressed opposite C1QTNF9B and MIPEP)
- UBXN2B (UBX domain protein 2B)
- ZNF358 (zinc finger protein 358)
- HSPA4L (heat shock protein family A (Hsp70) member 4 like)
- PPAN (peter pan homolog)
- BICRA (BRD4 interacting chromatin remodeling complex associated protein)
- SQOR (sulfide quinone oxidoreductase)
- NDRG2 (NDRG family member 2)
- HSPA1A (heat shock protein family A (Hsp70) member 1A)
- HLA-E (major histocompatibility complex, class I, E)
- SPART (spartin)
- CFAP70 (cilia and flagella associated protein 70)
- GGA2 (golgi associated, gamma adaptin ear containing, ARF binding protein 2)

Decreased expression (99):
- ACKR5 (atypical chemokine receptor 5)
- ADAP2 (ArfGAP with dual PH domains 2)
- ALKBH4 (alkB homolog 4, lysine demethylase)
- ALPK1 (alpha kinase 1)
- AQP2 (aquaporin 2)
- AXIN1 (axin 1)
- BAG4 (BAG cochaperone 4)
- BEST1 (bestrophin 1)
- CCP110 (centriolar coiled-coil protein 110)
- CCZ1 (CCZ1 vacuolar protein trafficking and biogenesis associated)
- CDHR2 (cadherin related family member 2)
- CLCN2 (chloride voltage-gated channel 2)
- CLDN15 (claudin 15)
- CLDN17 (claudin 17)
- COG7 (component of oligomeric golgi complex 7)
- COPG2IT1 (COPG2 imprinted transcript 1)
- CPEB1 (cytoplasmic polyadenylation element binding protein 1)
- CRB1 (crumbs cell polarity complex component 1)
- CRNN (cornulin)
- CRYAA (crystallin alpha A)
- CSN2 (casein beta)
- DCSTAMP (dendrocyte expressed seven transmembrane protein)
- DEFA4 (defensin alpha 4)
- DENND6B (DENN domain containing 6B)
- DNASE1L2 (deoxyribonuclease 1 like 2)
- EPS8L3 (EPS8 signaling adaptor L3)
- FAM153A (family with sequence similarity 153 member A)
- FBRS (fibrosin)
- FCN1 (ficolin 1)
- FGF21 (fibroblast growth factor 21)
- FIG4 (FIG4 phosphoinositide 5-phosphatase)
- FLVCR2 (FLVCR choline and putative heme transporter 2)
- FSTL4 (follistatin like 4)
- GAMT (guanidinoacetate N-methyltransferase)
- GLRA2 (glycine receptor alpha 2)
- GUCA2A (guanylate cyclase activator 2A)
- HBBP1 (hemoglobin subunit beta pseudogene 1)
- HCG4B (HLA complex group 4B)
- HMBOX1 (homeobox containing 1)
- HOOK2 (hook microtubule tethering protein 2)
- HOXA3 (homeobox A3)
- HPSE (heparanase)
- HSD3B2 (hydroxy-delta-5-steroid dehydrogenase, 3 beta- and steroid delta-isomerase 2)
- IL2RG (interleukin 2 receptor subunit gamma)
- KCNK5 (potassium two pore domain channel subfamily K member 5)
- KIFC1 (kinesin family member C1)
- KIFC3 (kinesin family member C3)
- KIR3DS1 (killer cell immunoglobulin like receptor, three Ig domains and short cytoplasmic tail 1)
- KLK12 (kallikrein related peptidase 12)
- LAMA1 (laminin subunit alpha 1)
- LRP2 (LDL receptor related protein 2)
- LZTS3 (leucine zipper tumor suppressor family member 3)
- MAP3K3 (mitogen-activated protein kinase kinase kinase 3)
- ME3 (malic enzyme 3)
- MINDY3 (MINDY lysine 48 deubiquitinase 3)
- MPPED1 (metallophosphoesterase domain containing 1)
- MTERF4 (mitochondrial transcription termination factor 4)
- MYBPC3 (myosin binding protein C3)
- MYL1 (myosin light chain 1)
- NDUFAF5 (NADH:ubiquinone oxidoreductase complex assembly factor 5)
- NOS2 (nitric oxide synthase 2)
- NPR3 (natriuretic peptide receptor 3)
- NUDT18 (nudix hydrolase 18)
- PAGR1 (PAXIP1 associated glutamate rich protein 1)
- PCDHGB5 (protocadherin gamma subfamily B, 5)
- PFKFB4 (6-phosphofructo-2-kinase/fructose-2,6-biphosphatase 4)
- PIGN (phosphatidylinositol glycan anchor biosynthesis class N)
- PLCB3 (phospholipase C beta 3)
- PLCD1 (phospholipase C delta 1)
- PLEK (pleckstrin)
- PPP4C (protein phosphatase 4 catalytic subunit)
- PRAMEF11 (PRAME family member 11)
- PROP1 (PROP paired-like homeobox 1)
- PUS7L (pseudouridine synthase 7 like)
- RAB3A (RAB3A, member RAS oncogene family)
- RABL3 (RAB, member of RAS oncogene family like 3)
- RABL6 (RAB, member RAS oncogene family like 6)
- RASAL1 (RAS protein activator like 1)
- RASSF8 (Ras association domain family member 8)
- SCNN1G (sodium channel epithelial 1 subunit gamma)
- SH2D4A (SH2 domain containing 4A)
- SLC1A2 (solute carrier family 1 member 2)
- SLC24A2 (solute carrier family 24 member 2)
- SLC29A3 (solute carrier family 29 member 3)
- SLC30A1 (solute carrier family 30 member 1)
- SLC34A2 (solute carrier family 34 member 2)
- SLC36A1 (solute carrier family 36 member 1)
- SNX15 (sorting nexin 15)
- SSTR4 (somatostatin receptor 4)
- TBC1D29P (TBC1 domain family member 29, pseudogene)
- TM4SF5 (transmembrane 4 L six family member 5)
- TMEM176A (transmembrane protein 176A)
- TOMM22 (translocase of outer mitochondrial membrane 22)
- TPRA1 (transmembrane protein adipocyte associated 1)
- TRNAU1AP (tRNA selenocysteine 1 associated protein 1)
- TUBA3C (tubulin alpha 3c)
- UBTD1 (ubiquitin domain containing 1)
- ULK1 (unc-51 like autophagy activating kinase 1)
- WNT2 (Wnt family member 2)
